CPC004 HEPG2 6H-promazine hydrochloride-10.0
Homo sapiens, Enrichr library LINCS L1000 Chem Pert

Set type: genes differentially expressed after treatment with a drug or compound
Resource: https://clue.io/

Up-regulated or higher (41):
ABCC3 ABCC6 AK2 AKAP13 AKR1C1 ANAPC5 APEH ARF6 ATXN7L1 B3GALT4 BRCA1 C1GALT1 C5 CASKIN2 CCHCR1 CLN5 CLPX DCAF11 DNM1 DNTTIP2 DSG2 EIF4B ELSPBP1 EML3 ERAP1
GABRP GPATCH2L HTR3A IFNA2 IGF1R INHBE ITFG2 LOX MOCS2 SPP1 SPR STX1A STXBP2 TM9SF3 TMEM74B VIPAS39

Down-regulated or lower (52):
CLDN15, ADAMTS13, CRX, CARMIL1, HCN2, APBA1, DNAH6, AIRIM, DMWD, INPP1, WSB2, CCDC33, NIBAN1, MLN, NPR2, CCDC40, NEDD4L, C6orf62, CADM4, AVEN, ARRB2, BMP10, CYP3A43, ATP2B1, CDT1,
CASKIN2, AP1M2, CDKN2D, SLC14A2, DRD3, AKT1, ALDH7A1, NQO2, CCN4, CXCR4, IL1R1, MACROH2A1, DCP1A, HLA-DRA, DNM1L, EPOR, ID2, AFF1, GFAP, DCPS, IARS2, CEP85, ARIH1, NOL3, CDKN2A,
CYP51A1, RASGRF1
